Organism: Homo sapiens
Source: Harmonizome dataset Tahoe Therapeutics Tahoe 100M Perturbation Atlas
Set type: drug perturbation
Association: gene-drug perturbation associations by differential expression of gene following drug perturbation
Measurement: gene expression by RNA-seq

Increased expression (100):
- TXNRD1 (thioredoxin reductase 1)
- LRP1B (LDL receptor related protein 1B)
- ERO1A (endoplasmic reticulum oxidoreductase 1 alpha)
- FTH1 (ferritin heavy chain 1)
- AKR1C1 (aldo-keto reductase family 1 member C1)
- FAM13A (family with sequence similarity 13 member A)
- GCLC (glutamate-cysteine ligase catalytic subunit)
- FTL (ferritin light chain)
- NAMPT (nicotinamide phosphoribosyltransferase)
- SLC38A1 (solute carrier family 38 member 1)
- PDE4D (phosphodiesterase 4D)
- CPE (carboxypeptidase E)
- CYP24A1 (cytochrome P450 family 24 subfamily A member 1)
- NR3C1 (nuclear receptor subfamily 3 group C member 1)
- B2M (beta-2-microglobulin)
- RNF145 (ring finger protein 145)
- GBE1 (1,4-alpha-glucan branching enzyme 1)
- LIMCH1 (LIM and calponin homology domains 1)
- YBX3 (Y-box binding protein 3)
- CAV1 (caveolin 1)
- BIRC3 (baculoviral IAP repeat containing 3)
- ZNF292 (zinc finger protein 292)
- ALCAM (activated leukocyte cell adhesion molecule)
- FHIP1A (FHF complex subunit HOOK interacting protein 1A)
- TPD52 (tumor protein D52)
- CLU (clusterin)
- TENT5A (terminal nucleotidyltransferase 5A)
- ARRDC3 (arrestin domain containing 3)
- CCNL1 (cyclin L1)
- REL (REL proto-oncogene, NF-kB subunit)
- CAMTA1 (calmodulin binding transcription activator 1)
- TAF1D (TATA-box binding protein associated factor, RNA polymerase I subunit D)
- PIR (pirin)
- TMF1 (TATA element modulatory factor 1)
- SPTSSA (serine palmitoyltransferase small subunit A)
- FNDC3B (fibronectin type III domain containing 3B)
- GCLM (glutamate-cysteine ligase modifier subunit)
- CPEB2 (cytoplasmic polyadenylation element binding protein 2)
- KDM5B (lysine demethylase 5B)
- ZBTB20 (zinc finger and BTB domain containing 20)
- ARID2 (AT-rich interaction domain 2)
- TKT (transketolase)
- KYNU (kynureninase)
- GPRC5A (G protein-coupled receptor class C group 5 member A)
- LITAF (lipopolysaccharide induced TNF factor)
- TMTC2 (transmembrane O-mannosyltransferase targeting cadherins 2)
- RPS6 (ribosomal protein S6)
- ASCC3 (activating signal cointegrator 1 complex subunit 3)
- AKAP9 (A-kinase anchoring protein 9)
- MXI1 (MAX interactor 1, dimerization protein)
- MGAT4C (MGAT4 family member C)
- ROBO1 (roundabout guidance receptor 1)
- RPL11 (ribosomal protein L11)
- KMT2C (lysine methyltransferase 2C)
- NQO1 (NAD(P)H quinone dehydrogenase 1)
- DNAJC3 (DnaJ heat shock protein family (Hsp40) member C3)
- UGDH (UDP-glucose 6-dehydrogenase)
- PER2 (period circadian regulator 2)
- PDK3 (pyruvate dehydrogenase kinase 3)
- AHR (aryl hydrocarbon receptor)
- THOC2 (THO complex subunit 2)
- KDM2A (lysine demethylase 2A)
- SLC7A11 (solute carrier family 7 member 11)
- HILPDA (hypoxia inducible lipid droplet associated)
- CYP1B1 (cytochrome P450 family 1 subfamily B member 1)
- IRS2 (insulin receptor substrate 2)
- MLF1 (myeloid leukemia factor 1)
- RPLP0 (ribosomal protein lateral stalk subunit P0)
- SF3B1 (splicing factor 3b subunit 1)
- RBPJ (recombination signal binding protein for immunoglobulin kappa J region)
- SLC6A6 (solute carrier family 6 member 6)
- BCL9L (BCL9 like)
- MGAT5 (alpha-1,6-mannosylglycoprotein 6-beta-N-acetylglucosaminyltransferase)
- DENND4A (DENN domain containing 4A)
- MAP3K4 (mitogen-activated protein kinase kinase kinase 4)
- SQSTM1 (sequestosome 1)
- RLF (RLF zinc finger)
- UBAC2 (UBA domain containing 2)
- ABCC2 (ATP binding cassette subfamily C member 2)
- TMBIM6 (transmembrane BAX inhibitor motif containing 6)
- ANKRD12 (ankyrin repeat domain 12)
- ZBTB1 (zinc finger and BTB domain containing 1)
- DSPP (dentin sialophosphoprotein)
- ZMYND8 (zinc finger MYND-type containing 8)
- TPR (translocated promoter region, nuclear basket protein)
- NR4A2 (nuclear receptor subfamily 4 group A member 2)
- KIAA0319 (KIAA0319)
- ADGRF1 (adhesion G protein-coupled receptor F1)
- BBX (BBX high mobility group box domain containing)
- GPHN (gephyrin)
- HSPD1 (heat shock protein family D (Hsp60) member 1)
- SEC31A (SEC31 homolog A, COPII component)
- EGLN3 (egl-9 family hypoxia inducible factor 3)
- NGLY1 (N-glycanase 1)
- TOMM20 (translocase of outer mitochondrial membrane 20)
- BRWD1 (bromodomain and WD repeat domain containing 1)
- MSMO1 (methylsterol monooxygenase 1)
- PTGS2 (prostaglandin-endoperoxide synthase 2)
- TTC3 (tetratricopeptide repeat domain 3)
- GSTP1 (glutathione S-transferase pi 1)

Decreased expression (100):
- GAPDH (glyceraldehyde-3-phosphate dehydrogenase)
- LAMC2 (laminin subunit gamma 2)
- THSD4 (thrombospondin type 1 domain containing 4)
- MCL1 (MCL1 apoptosis regulator, BCL2 family member)
- TMSB10 (thymosin beta 10)
- ITGB1 (integrin subunit beta 1)
- PKM (pyruvate kinase M1/2)
- PITPNC1 (phosphatidylinositol transfer protein cytoplasmic 1)
- ACTG1 (actin gamma 1)
- CEACAM6 (CEA cell adhesion molecule 6)
- UBC (ubiquitin C)
- KCNMA1 (potassium calcium-activated channel subfamily M alpha 1)
- MT2A (metallothionein 2A)
- STC1 (stanniocalcin 1)
- SLTM (SAFB like transcription modulator)
- ASPH (aspartate beta-hydroxylase)
- AHNAK (AHNAK nucleoprotein)
- SEMA3C (semaphorin 3C)
- PTPRM (protein tyrosine phosphatase receptor type M)
- ANXA2 (annexin A2)
- PHLDA1 (pleckstrin homology like domain family A member 1)
- S100A10 (S100 calcium binding protein A10)
- HERC4 (HECT and RLD domain containing E3 ubiquitin protein ligase 4)
- GRAMD1B (GRAM domain containing 1B)
- LAMA4 (laminin subunit alpha 4)
- SAMD4A (sterile alpha motif domain containing 4A)
- NDRG1 (N-myc downstream regulated 1)
- ENO1 (enolase 1)
- SCEL (sciellin)
- OSMR (oncostatin M receptor)
- SHANK2 (SH3 and multiple ankyrin repeat domains 2)
- PTMA (prothymosin alpha)
- EGFR (epidermal growth factor receptor)
- BCAR3 (BCAR3 adaptor protein, NSP family member)
- CEACAM5 (CEA cell adhesion molecule 5)
- MAP3K20 (mitogen-activated protein kinase kinase kinase 20)
- KRT18 (keratin 18)
- HSPA5 (heat shock protein family A (Hsp70) member 5)
- ITGA2 (integrin subunit alpha 2)
- CDCP1 (CUB domain containing protein 1)
- ELL2 (elongation factor for RNA polymerase II 2)
- DOCK5 (dedicator of cytokinesis 5)
- LOC112694756 (uncharaterized LOC112694756)
- RPS27A (ribosomal protein S27a)
- NABP1 (nucleic acid binding protein 1)
- AKAP13 (A-kinase anchoring protein 13)
- PPP6R3 (protein phosphatase 6 regulatory subunit 3)
- CALM1 (calmodulin 1)
- ENSA (endosulfine alpha)
- CD55 (CD55 molecule (Cromer blood group))
- SRGAP1 (SLIT-ROBO Rho GTPase activating protein 1)
- PDLIM5 (PDZ and LIM domain 5)
- TOP1 (DNA topoisomerase I)
- LAMB3 (laminin subunit beta 3)
- MYO1D (myosin ID)
- AGAP1 (ArfGAP with GTPase domain, ankyrin repeat and PH domain 1)
- EGR1 (early growth response 1)
- KRT8 (keratin 8)
- MACF1 (microtubule actin crosslinking factor 1)
- TANC2 (tetratricopeptide repeat, ankyrin repeat and coiled-coil containing 2)
- VCL (vinculin)
- SEMA4B (semaphorin 4B)
- PARD3 (par-3 family cell polarity regulator)
- FZR1 (fizzy and cell division cycle 20 related 1)
- ERRFI1 (ERBB receptor feedback inhibitor 1)
- USP53 (ubiquitin specific peptidase 53)
- KRT7 (keratin 7)
- TPT1 (tumor protein, translationally-controlled 1)
- PGK1 (phosphoglycerate kinase 1)
- PLEC (plectin)
- PYGL (glycogen phosphorylase L)
- CCND1 (cyclin D1)
- LPP (LIM domain containing preferred translocation partner in lipoma)
- BMAL2 (basic helix-loop-helix ARNT like 2)
- GNB1 (G protein subunit beta 1)
- CSNK1E (casein kinase 1 epsilon)
- MYL12A (myosin light chain 12A)
- MYO1E (myosin IE)
- RASA2 (RAS p21 protein activator 2)
- MYH9 (myosin heavy chain 9)
- ARPC2 (actin related protein 2/3 complex subunit 2)
- PABPC1 (poly(A) binding protein cytoplasmic 1)
- TRIP12 (thyroid hormone receptor interactor 12)
- ATP11A (ATPase phospholipid transporting 11A)
- INTS6 (integrator complex subunit 6)
- CSNK1A1 (casein kinase 1 alpha 1)
- ABL2 (ABL proto-oncogene 2, non-receptor tyrosine kinase)
- CAPN2 (calpain 2)
- CEMIP (cell migration inducing hyaluronidase 1)
- MAML3 (mastermind like transcriptional coactivator 3)
- RTN4 (reticulon 4)
- IFI6 (interferon alpha inducible protein 6)
- LMO7 (LIM domain 7)
- TPM4 (tropomyosin 4)
- LRRFIP1 (LRR binding FLII interacting protein 1)
- ATP2B1 (ATPase plasma membrane Ca2+ transporting 1)
- SRRM2 (serine/arginine repetitive matrix 2)
- LGALS12 (galectin 12)
- SMAD3 (SMAD family member 3)
- JMJD1C (jumonji domain containing 1C)

Gene set: Erlotinib_NCI-H1573
Erlotinib perturbation in NCI-H1573 cell line (Tahoe Therapeutics)
